Set: CPC008 A375 6H-chlorpromazine-10.0
Species: Homo sapiens
Database: Enrichr library LINCS L1000 Chem Pert
Set type: genes differentially expressed after treatment with a drug or compound
Resource: https://clue.io/

Up-regulated or higher (26):
ABI2, AICDA, AKAP13, AMZ2, C6orf62, CBLL1, CD47, CD86, CENPN, COPZ2, COX7B, EMILIN1, EPS15, IDUA, IL17RC, INVS, KDM4C, LOXL1, NPPB, OLFML2B, PHKA1, PTK2B, RNF34, SPDL1, TADA3,
USP15

Down-regulated or lower (13):
CDK5RAP3, PRKCI, ATG3, ATXN10, CDC40, BCL7A, DENND3, RASGRF1, INF2, ING1, LINC01565, DPF2, RMC1
